Organism: Rattus norvegicus
Source: Enrichr library DrugMatrix
Set type: genes differentially expressed in rat or human cells and tissues after a compound
Resource: https://ntp.niehs.nih.gov/drugmatrix/

Up-regulated or higher (301):
Tmed4, Pck1, Srsf5, Ppp1cb, Cdk11bl1, Dusp7, Acsm2, Adh1c, Pkd2, LOC120102456, Nup214, Slc25a45, Rpl6, RGD1564906, Rmnd5a, Rai14, Rps20, Sypl1, Marchf6, Usp2, Anxa5, Acy1, Ssna1, Psmd3, Fhl1,
Chst10, Glmp, Slco1a1, Dapk1, Perp, Acadm, Gadd45a, Cxcl16, Alpk3, Kcnt1, Cd63, Pccb, Polg2, Slc40a1, Stx18, Pcmtd2, Ndufb8, Tspan8, Kmt2b, Anapc2, Ammecr1l, Npc2, Entpd4, Baat, Kcnk1,
Taf4, Tacr1, Lrp2, Hsd11b2, Rb1, Dhtkd1, Mtmr6, Vwf, Ctss, Psmd11, Ppp2ca, Ivns1abp, Fat1, Rraga, C10h5orf15, Tpm4, Banf1, Src, Slc7a7, Scn4a, Odc1, Dnajb9, Hrg, Med1, Palm2akap2,
Glod5, Akr1b15, Uhrf2, Rrp7a, Spp1, Derl1, Lsm5, Asxl1, Pklr, Kti12, Serpini2, Tmem50b, Ankra2, Cdr2, Serp1, Gpx3, Ugp2, Slc3a1, Slc49a4, Rack1, Usp5, Mbtps1, Vdac2, Irak2, Slc4a4,
Sag, Csde1, Tor1b, Tsc22d4, Rpl10, Mrps5, Hacl1, Haus7, Xdh, Fgl2, Chkb, Gstp1, Lage3, Hmga2, Fads1, Akap4, Ndufb11, Phb2, Slpi, Crym, Chmp5, Hspa8, Nptxr, P2rx2, Hand1,
Ccl6, Shmt2, Klf9, Clcn1, Fah, Gask1b, Mgat3, Slc22a19, Guk1, Ciao2b, Ctsh, Tspan3, RGD1561181, Psme3ip1, Ibsp, Gpm6a, Popdc2, Psma6, Gldc, Comt, Cpq, Timm13, Dusp2, Mag, Sec11a,
Sars1, Ca2, Hmgn3, Atp5mc2, Cd74, Lyplal1, Ccdc126, Kcna2, Manba, Slc31a1, Pnpla2, Ppp3ca, Magt1, P4hb, Secisbp2l, Ghdc, Ldha, Cltrn, Ankib1, Cib1, Eif3h, Rnasek, Rad23b, Spon2, Adora3,
Selenbp1, Idh3g, Mphosph8, Apcs, Cpt1a, Ephx1, Dcxr, Ftcd, F3, Mmp2, Mrps30, Tpt1, Smim7, Plpp3, Siral2, Nlgn2, Sfr1, Rnf185, Snw1, Slc38a3, Tmed9, Slc13a2, Ranbp1, Slc28a1, Ube2b,
Wbp2, Acsl4, Tmem14c, Katnbl1, Papss1, Crot, Ssr2, Pld2, Hadh, Pabir1, Smad5, Rbm39, Cox5a, Slc29a3, Iah1, Gclm, Pcsk7, Btbd2, Minpp1, Selenof, Lrpap1, Rps19, Slc7a12, Cth, Sod1,
Gstm1, Cdc42, Inhbe, Slc6a8, C1qbp, Amacr, Rps15, Mpst, Ostf1, Aif1, Pnrc1, Cyp4a8, Bud31, Pld1, Tnf, Gda, Capn15, Lhpp, LOC103690178, Cxxc5, Rnf5, Akr7a3, Cubn, Ubqln1, Plat,
Plpbp, Galnt11, Rhog, Rab11b, Pecr, Espn, Arf4, UGT1A6, Use1, Ppp4r3a, Pax8, Akr1c14, Eps8, Hspbap1, Maf, Ddit4l, Slc22a7, Pxmp4, Pcbp1, Higd2a, Mif, Foxa3, Tmem50a, Prss8, Lypla2,
Hnmt, Ldhd, Araf, Prpsap2, Tnfsf13, Cdkn2c, Ugdh, Slc66a2, Tmem256, Nherf1, Abtb2, Faap24, Acaa2, Chd1l, Decr1, Mrfap1, Sert1, Psma1, Asic3, Ttyh3, Vps51, C1h11orf58, Rheb, Wls, Timm23,
Arpin

Down-regulated or lower (299):
Aadat, Abhd14b, Acaa1b, Acadl, Acadvl, Acat1, Acp2, Acsl3, Acta2, Acyp1, Adprs, Adss2, Afg3l2, Agxt2, Akr1a1, Aldh6a1, Amfr, Anapc11, Anapc5, Ankrd13c, Anpep, Anxa1, Apoo, Atp5f1a, Atp5f1c,
Atp5mc1, Atp5mc3, Atp5po, Atp6ap2, Atp6v0b, Atp6v0e2, Atp6v1a, Atp6v1c1, Bckdhb, Bex3, Bkgd, Bnip3l, Bri3, Bsg, Btf3, C18h18orf32, Calb1, Calm3, Calml4, Ccdc47, Ccn2, Cela1, Chpt1, Churc1, Cisd1,
Cisd3, Ckap5, Cln6, Cmbl, Cmtr1, Cndp1, Cnn3, Coa5, Coprs, Cotl1, Cox14, Cox19, Cox7a2l, Cox7b, Cpeb4, Crat, Creg1, Cstb, Ctdsp1, Cul3, Cuta, Cx3cl1, Cxcl12, Cyb5a, Cycs,
Cyp2e1, Dao, Ddc, Defb1, Dio1, Dnpep, Dnttip2, Dock8, Dpp4, Dpp7, Dus1l, Dusp3, Echdc2, Eef1b2, Eef2, Egf, Eif2s1, Eif4g2, Emcn, Erlin1, Etfb, Ethe1, Fahd1, Fahd2a, Fam120a,
Fbh1, Fbln5, Fbp1, Fbxw5, Fibp, Flna, Folr1, Fth1, Fuom, Fxyd2, G0s2, G6pc1, Gatm, Gbe1, Gc, Gclc, Gdi2, Ggh, Gk, Glul, Gnb1, Grhpr, Gsta2, Gsta3, Gucy1b2,
Hadhb, Hbs1l, Hdac6, Herpud1, Hmgn1, Hnrnpk, Hpcal1, Hspe1, Id2, Igfbp5, Igsf11, Immt, Ivd, Kank1, Khk, Kiaa1191, Pnp, Krt7, Lactb2, Ldhb, Lmbrd1, LOC100125365, LOC302085, LOC685548, Lsm14a,
Ltap1, Luc7l2, Lypla1, Lyz2, Macrod1, Mat2b, Mbd3, Mccc1, Mcrip2, Mesd, Mgat4b, Mgst1, Micos10, Mpc1, Mpp1, Mrpl15, Mrpl16, Mrpl28, Msmo1, Msrb1, Mtarc2, Mtch2, Mtmr11, Nap1l4, Nat8f3,
Ncbp1, Ndrg1, Ndufa3, Ndufa5, Ndufaf8, Ndufb5, Ndufb7, Ndufs2, Nid2, Nit1, Nme2, Nnt, Nrep, Nudt16l1, Nudt4, Osbpl9, Pacc1, Pah, Park7, Pbld1, Pcolce, Pdcd6ip, Pdcd7, Pfdn5, Pgam1,
Pgap6, Pgk1, Picalm, Pitpnb, Pkig, Plau, Plbd2, Ppa1, Ppp2cb, Prlr, Prodh2, Prph, Prxl2b, Psmb3, Psmb4, Psme1, Ptcd3, PTHR1, Pts, Pttg1ip, Rab17, Rab29, Ran, Rbbp7, Rbm8a,
Ren, RGD1565157, Rhcg, Rhoc, Rin2, Rnls, Rpl12, Rpl23, Rpl32, Rpl35a, Rpl39, Rps17, Rps6, Rpsa, Rufy3, S100a4, Samm50, Sar1b, Sdhb, Sdhd, Selenoh, Selenop, Sema6d, Sesn1, Slc19a1,
Slc22a1, Slc22a18, Slc22a2, Slc25a30, Slc25a4, Slc27a2, Slco1a8, Snx5, Sod2, Sparc, Spp2, Stmn1, Stmp1, Stt3b, Sult1c2a, Sumo3, Tagln2, Tbca, Tceal9, Tff3, Tgm2, Tgoln2, Thnsl2, Timm17a, Tln1,
Tm9sf2, Tmed7, Tmem223, Tmpo, Tollip, Tpcn1, Tprg1l, Trap1, Trappc1, Trim28, Tsc22d1, Tubb4b, Uap1l1, Ubqln4, Ubr7, Umod, Uqcc2, Uqcrh, Wdr1, Wfdc2, Xylb, Ybx1, Yrdc, Zfp469

Set: Diethylstilbestrol-280 mg/kg in Corn Oil-Rat-Kidney-1d
